Organism: Homo sapiens
Source: Harmonizome dataset NIBR DRUG-seq U2OS MoA Box Gene Expression Profiles
Set type: drug perturbation
Association: gene-drug perturbation associations by differential expression of gene following drug perturbation
Measurement: gene expression by RNA-seq

Decreased expression (5):
NAT8, MYOM2, FAM3A, OGDHL, GALNT17

Gene list: BE-85-CH49_1uM
Dose=1uM, 3-Bromopyruvic acid, HK2 inhibitor targeting HK2 (Novartis, 70684)
Link: https://pubchem.ncbi.nlm.nih.gov/compound/70684
